Gene list: CPC014 VCAP 6H-b3063-10.0
Species: Homo sapiens
Database: Enrichr library LINCS L1000 Chem Pert
Set type: genes differentially expressed after treatment with a drug or compound
Resource: https://clue.io/

Up-regulated or higher (20):
ACTL7A ALDOB AMT AURKA CACFD1 CEP97 DICER1 DTL HSP90B1 HSPH1 INVS LYRM1 MAN2B1 MELK POLG2 PRCP PTK2B RNF34 SOX11 SYNGR3

Down-regulated or lower (15):
- AKR1C1 (aldo-keto reductase family 1 member C1)
- CDC14B (cell division cycle 14B)
- CDC27 (cell division cycle 27)
- DTX2 (deltex E3 ubiquitin ligase 2)
- ENPP1 (ectonucleotide pyrophosphatase/phosphodiesterase 1)
- FZD9 (frizzled class receptor 9)
- HLA-DRA (major histocompatibility complex, class II, DR alpha)
- NRIP2 (nuclear receptor interacting protein 2)
- NRIP3 (nuclear receptor interacting protein 3)
- ZNF783 (zinc finger protein 783)
- ZNF787 (zinc finger protein 787)
- ZNF79 (zinc finger protein 79)
- ZNHIT2 (zinc finger HIT-type containing 2)
- ZNHIT3 (zinc finger HIT-type containing 3)
- ZNHIT6 (zinc finger HIT-type containing 6)
